Organism: Homo sapiens
Source: Enrichr library LINCS L1000 Chem Pert
Set type: genes differentially expressed after treatment with a drug or compound
Resource: https://clue.io/

Up-regulated or higher (59):
ARID5B ATF3 BCL2A1 BTG1 CBLB CCN2 CCNL1 CD24 CD52 CDH11 COL5A2 DST DUSP6 EFHD1 FABP4 FEZ2 FGFR1 FHL1 GABRP GADD45A GADD45B GEM GPATCH8 GPC3 HSD17B11
ID1 IFITM1 IGF1R INPP4B JUN KLHL21 LEFTY1 LGALS4 MARCKS MBP MMP7 MYC NPC1 PAPSS2 PDGFRA RGS13 RIOK3 SLC26A2 SLC38A1 SOX4 SPRY2 STX1A SULT1C2 TERF1 TFPI
TFPI2 TLR4 TMC5 TPD52 TSPAN5 TXNIP VEZF1 VNN1 ZNF292

Down-regulated or lower (60):
- DDIT4 (DNA damage inducible transcript 4)
- LAPTM4B (lysosomal protein transmembrane 4 beta)
- ALDH3A1 (aldehyde dehydrogenase 3 family member A1)
- DNAJA3 (DnaJ heat shock protein family (Hsp40) member A3)
- PSCA (prostate stem cell antigen)
- TGFA (transforming growth factor alpha)
- MGST2 (microsomal glutathione S-transferase 2)
- CDC45 (cell division cycle 45)
- CCND3 (cyclin D3)
- PIR (pirin)
- AQP3 (aquaporin 3 (Gill blood group))
- KCNJ16 (potassium inwardly rectifying channel subfamily J member 16)
- HSPA1A (heat shock protein family A (Hsp70) member 1A)
- REEP1 (receptor accessory protein 1)
- EIF5A (eukaryotic translation initiation factor 5A)
- SPRR2B (small proline rich protein 2B)
- PI3 (peptidase inhibitor 3)
- HIC2 (HIC ZBTB transcriptional repressor 2)
- HSD17B6 (hydroxysteroid 17-beta dehydrogenase 6)
- IGKC (immunoglobulin kappa constant)
- PDE8B (phosphodiesterase 8B)
- ICAM2 (intercellular adhesion molecule 2)
- BGN (biglycan)
- GATM (glycine amidinotransferase)
- WNT5A (Wnt family member 5A)
- HK2 (hexokinase 2)
- LEF1 (lymphoid enhancer binding factor 1)
- SERPINB3 (serpin family B member 3)
- CDC25A (cell division cycle 25A)
- KRT13 (keratin 13)
- ERG (ETS transcription factor ERG)
- TNFSF10 (TNF superfamily member 10)
- PPIF (peptidylprolyl isomerase F)
- CLGN (calmegin)
- CALR (calreticulin)
- GLRX2 (glutaredoxin 2)
- LAMA3 (laminin subunit alpha 3)
- LCN2 (lipocalin 2)
- CFI (complement factor I)
- TACSTD2 (tumor associated calcium signal transducer 2)
- MAGEA6 (MAGE family member A6)
- HBE1 (hemoglobin subunit epsilon 1)
- ADRB2 (adrenoceptor beta 2)
- CD93 (CD93 molecule)
- SERPINB2 (serpin family B member 2)
- CXADR (CXADR cell adhesion molecule)
- VAMP8 (vesicle associated membrane protein 8)
- NKX3-1 (NK3 homeobox 1)
- BEX4 (brain expressed X-linked 4)
- PECAM1 (platelet and endothelial cell adhesion molecule 1)
- PSMD10 (proteasome 26S subunit, non-ATPase 10)
- THBS4 (thrombospondin 4)
- MAT2A (methionine adenosyltransferase 2A)
- TSPAN13 (tetraspanin 13)
- RBP1 (retinol binding protein 1)
- FOLH1 (folate hydrolase 1)
- NEFH (neurofilament heavy chain)
- MAGEA3 (MAGE family member A3)
- ACP3 (acid phosphatase 3)
- PLOD2 (procollagen-lysine,2-oxoglutarate 5-dioxygenase 2)

Gene list: LJP006 HS578T 3H-torin-1-3.33
